Organism: Homo sapiens
Source: Enrichr library Sciplex Drug Perturbation Signatures 2025
Set type: genes differentially expressed after treatment with a drug or compound
Resource: https://jaspar.elixir.no/

Up-regulated or higher (498):
ATP2A2, FAM13B, SLC38A1, ETV5, EIF3H, NCOA3, CYP20A1, CD151, PTPRA, MEGF9, PNN, MYO5A, SRSF3, SLC3A2, MTDH, PDS5A, STK39, AKAP13, RBM17, DAPK1, LTBP3, UGDH, AHNAK2, TAX1BP1, ADAM10,
TKT, GINS4, LRRC41, BDP1, ADD1, PIF1, SUZ12, VPS13B, CYP24A1, AFG2A, PLCH1, CAPZA1, THOC2, SEC62, PSMC4, RAI14, SCAMP3, UBE2R2, RAD21, NRCAM, FOSL1, PIEZO2, KCTD1, TUT4, RNF220,
USP14, ADCY8, USP34, UBR3, ERO1A, PRPF40A, HNRNPUL1, EBNA1BP2, INO80D, SLC20A2, APLP2, PPP2R5C, ENAH, MDH1, GNAS, USP54, URI1, KIF14, MAPK14, ANXA2, NR5A2, SMURF2, NFE2L2, METTL8, NEBL,
PEBP1, RAB33B, TLN1, RNGTT, SRPK2, BNC2, SLC7A5, CHCHD3, ANKFY1, PRKCA, GTF2I, SLC2A1, OTUB1, ZNF827, RPL37A, FNDC3B, DHRS3, ZNF644, CHST12, SULT2B1, IRAK2, TAF3, IPO9, MTREX, TAOK3,
TNS3, TEX264, ITSN2, TRIM16, REPS1, CDCA2, EHD2, ABR, ST8SIA4, PDZD8, ZBTB20, KAT6B, EVC, ADGRE5, CRADD, RAD51B, S100A10, AGTPBP1, NR3C1, DNAJC5, AKR1C2, REST, TRIO, STAT1, GLRX3,
ADAMTS10, NCAPD2, SLC35F3, EEIG1, CHD7, NUBPL, TAOK1, MADD, FRMD8, SLMAP, P3H1, PTPN4, LMCD1, VCP, ASH1L, NSD1, ZNF75A, AP2M1, HECW1, ADGRG6, WWC2, TASOR2, CEP290, GLIS3, SCD,
DDX42, MAML3, UCK2, MLLT3, ABCC2, KPNA1, KLHL5, ATP1B1, ZNHIT1, MPG, TNFRSF1A, METTL16, SPTBN1, NQO1, LOC112694756, COMMD10, NEDD4, MYBBP1A, ARID4B, TXNL1, UBC, DST, HIF1A, PPP1R12A, CTCF,
TBC1D5, ARHGAP32, SF3B2, ATP5MF, RNPEP, ATP5F1B, TMEM156, TNKS2, CTSD, PLAA, AKR1B1, KIAA0319L, DHX33, SSB, CUL3, NAMPT, SERPINE1, GAPDH, PTBP3, ASPH, MORC4, OSBP, TALDO1, DNM1, RESF1,
CTNNA1, TMBIM6, NRP1, DNAJA1, AP2A1, POLA1, GCLC, PRKD1, KRT18, EIF3A, GCLM, EXO1, EPN2, PCDHB16, RERE, FNBP1, NAGLU, FDPS, LRRK2, ZNF235, SEPTIN6, AKR1B10, CDK6, CNOT9, NR2F1,
RAB2A, TIPARP, QSER1, ZNF251, TCF7L2, GPR39, HECTD1, MAP1B, FAM222B, RPS23, NUP88, ARL4C, BOP1, ZNRF2, TRIM56, LRIF1, SLC6A6, CEP20, SETD2, USP9X, EIF4G3, AKAP12, SLC35E1, PARD3B, ELF3,
TSEN2, SYT17, LPP, BICC1, KPNB1, MLEC, NR2F6, PCDH9, GPAT3, TXNRD1, TM4SF18, MAP4K4, FGD4, RORA, NUSAP1, PRR11, CCT2, FBXO16, FBXO11, DBF4B, ABHD2, AKR1C1, NR2C2, PCYOX1, MEF2A,
SDCCAG8, DNA2, SEPTIN10, STK32B, LARP4B, NUP205, SPECC1, PBX3, CALM1, SH2D4A, EPB41L1, TK1, ALDH3A1, GLI2, PPFIA1, SRGAP2, MELK, LPAR1, COL27A1, SUMF2, PFN1, AHSA1, KIF5B, CGGBP1, PPM1B,
DBI, PDE3B, BRCA1, MAP3K13, MSN, ITGB4, DIAPH2, CDC27, SGMS1, CEP128, UBE2G1, PIAS1, KIF2A, RSPO3, ENO1, POLA2, TMED9, MRTFA, LMO7, OTUD7B, POU2F1, ANKRD17, KMT2A, ATAD5, GOLM2,
PSMB1, TOP2A, PRAG1, MFHAS1, ENOX2, COX5B, TFCP2, CAMSAP2, GIPC1, SLC19A1, EREG, NUP35, CPEB2, DNAJA2, GOLGA4, DNAJC2, VPS54, UBL4A, COL5A2, CYP1B1, ALDH1A1, ACTN1, FASN, OSGIN2, CEP350,
DMAC2, DDX1, WNK1, FTH1, PAPSS1, RAB10, AOPEP, ZNF146, ADISSP, TMOD3, DSTN, AGFG1, MFF, DSCAM, CDC16, BAZ1B, BOD1L1, RPL23, TCERG1, MKI67, RNPS1, ZRANB3, GIGYF2, YWHAB, SMAD3,
PRKDC, EEF2K, MAP3K12, ASCC1, NOLC1, LDHA, PRRC2C, YWHAE, TSPAN15, RTN4, PTPRJ, PI4KA, RHOA, FDFT1, SLC7A11, PFKFB3, NCEH1, IGF2BP3, CDK19, PPM1H, ANKS1B, CNTNAP3, ECT2, TGOLN2, SLC38A2,
PHGDH, NCOA1, LSM14A, MLLT10, ARHGAP18, TGIF1, WDR11, TMEM97, LIMS1, ROCK2, UBASH3B, CAPNS1, MYO9A, ROBO1, EVPL, HEXB, AQP3, UGGT2, PIAS2, SCARB2, FBXO36, KTN1, MAGI3, PTGR1, CEACAM6,
USP53, NR6A1, CUEDC1, RSRC1, SRSF11, PIGL, PMEPA1, BMPR1B, NPEPPS, IER3, TJP1, MED12, HIPK2, ATP6V1C1, MBNL1, LRP5, KIF1B, SSH2, RPS8, KIF23, SLTM, FNBP4, SCARB1, GPS2, ZFP64,
METTL21A, UBR1, XPO1, IGSF11, FTL, SEPHS1, CENPF, RBBP6, MARCHF7, ZXDC, EIF2A, LAMB3, S100A11, PKM, ANXA1, NPAS2, DHCR7, THADA, HSP90B1, DCAF1, AKR1C3, PANK2, FUBP3, LDHB, ABCG2,
FARP1, CCNY, PARD3, GRB14, CFDP1, MAP4, ZFAND5, SYNJ2, SWAP70, MSH6, ANXA11, MYO1B, UQCRC1, TTLL7, APRT, KLHDC4, LAMA4, PTPN11, LRRC58, XPR1, COL4A5, HSP90AA1, SIPA1L3

Down-regulated or lower (499):
AAK1, ABCC3, ABL2, ACOT7, ACSL3, ACTG1, ACTN4, ACYP2, AFF1, AGO3, AGR2, AHI1, AK1, AKT3, ANK3, ANKRD30A, ANXA13, ANXA4, AP1S3, APBB2, AQR, ARFGEF1, ARHGAP26, ARHGAP5, ARHGEF28,
ARID4A, ARL8B, ARMH3, ARPC2, ARRB1, ATG5, ATP6V1D, ATP9A, ATRN, ATXN1, ATXN10, AVL9, AVPI1, B4GALT1, BAIAP2L1, BASP1, BCAS3, BCL2L1, BIRC6, BLTP2, BMP6, BRD4, BTBD7, C5, CA12,
CACNA1D, CACNA2D1, CANX, CAPRIN1, CCAR1, CCNT1, CD44, CD46, CD63, CDC42EP4, CDH17, CDK13, CDS2, CELSR1, CEP112, CHGB, CHORDC1, CLDN2, CLU, CMIP, CNTN1, CNTNAP3B, COBL, COL4A4, COP1,
CP, CRIM1, CRK, CRLS1, CRTC3, CSGALNACT1, CSNK1A1, CST3, CSTPP1, CTPS2, CUL5, CUX1, CXADR, CXCL5, CYSTM1, DCP1A, DDX50, DEAF1, DENND4A, DENND4C, DENND5B, DGLUCY, DLGAP3, DLGAP4, DNAAF9,
DNAJC22, DNM2, DOCK5, DOP1B, DPEP2, DSTYK, DUSP16, DYM, EAPP, EBF1, EFTUD2, EGLN1, EHBP1, EIF2AK2, EIF4B, ELF2, ELL2, ELOVL5, ENOSF1, ENSA, EPAS1, EPB41L4A, EPC1, EPS8, ERC2,
ERCC3, ESYT2, ETFA, ETNK1, EVA1C, EWSR1, EXOC6B, FAF1, FAF2, FAM107B, FAM193B, FBXL20, FCGBP, FGA, FGB, FHIT, FILIP1, FLNB, FN1, FOSL2, FOXK1, FOXN3, FOXP1, FRMD3, FSTL4,
GABRB3, GALNT11, GALNT15, GATAD2A, GATAD2B, GBE1, GDI2, GDNF, GLB1, GLG1, GMDS, GNA12, GOLGA2, GOLGB1, GON4L, GPATCH8, GPCPD1, GPHN, GPRC5A, GPX2, GRAMD1A, GTF2IRD1, GXYLT1, HACD2, HELZ,
HGD, HIP1, HNRNPC, HSPA5, HSPD1, IGF1R, IGFBP3, IKBIP, IL18, IL1R1, INO80, IP6K1, IRS2, ITGA2, ITGAV, ITGB1, JADE1, JAG1, JUP, KANK1, KANSL1, KCNT2, KDM3B, KIF13A, KIF13B,
KIFC3, KLF3, KRT7, KRT8, KRT81, KSR1, KYNU, LAMB1, LAMP2, LARGE1, LARS1, LDLRAD4, LETMD1, LGALS12, LGR4, LGSN, LIMCH1, LIMD1, LIN54, LINGO2, LMAN1, LMNA, LONP2, LPGAT1, LRBA,
LRMDA, LRP10, LRP11, LRP1B, LRRFIP1, LRRFIP2, MACROD2, MAGI2, MAP3K14, MAP4K3, MAP7, MAPK6, MBOAT7, MCU, MDM2, MED13, MED13L, MED15, MED29, MEF2D, MFSD11, MGLL, MICU1, MKNK2, MLPH,
MMAB, MSH3, MSI2, MTUS1, MUC5AC, MUC5B, MYADM, MYCBP2, MYO10, MYO1E, MYOF, NAA35, NAP1L1, NCOA2, NDUFS4, NDUFS6, NEB, NECTIN2, NFATC2IP, NFIA, NFX1, NHSL1, NINL, NOL10, NOSTRIN,
NPRL3, NR1D2, NR4A1, NR4A2, NT5C2, NTRK3, NUAK1, NUDC, NUFIP2, NUP153, OSBPL9, PACS1, PAPPA, PCNX1, PCNX2, PCYT1A, PDE10A, PDE1C, PDE3A, PDE4B, PDE4D, PDE7A, PDE7B, PDE8A, PDIA6,
PDLIM5, PDXK, PECR, PER2, PEX14, PGRMC2, PHF14, PHLPP1, PIGN, PIGU, PIR, PLA2G4A, PLCB1, PLD3, PLD5, PLEC, PLEKHA5, PLPP1, PLS1, PM20D1, POC1B, POLR1A, PON3, POTEF, PPP3CA,
PPRC1, PREPL, PRICKLE2, PRKAA2, PRNP, PRPF8, PRRC2B, PSMB5, PSMD5, PSME4, PSMF1, PTCD3, PTER, PTGS2, PTK2, PTPRM, QRICH1, R3HDM1, RABGAP1, RACK1, RALGAPB, RANBP17, RAP1B, RAPH1, RBBP8,
RBFOX3, RBM39, RBM6, RC3H1, RDX, REXO2, RHOBTB1, RHPN2, RNF10, RNF19A, RNF24, RNF43, ROCK1, RPL13A, RPL23A, RPL28, RPL29, RPL34, RPLP1, RPLP2, RPN1, RPS16, RPS17, RPS19, RPS29,
RPS5, RSL1D1, RUFY2, RUSC2, S100A4, SCAF11, SEC23A, SEC23IP, SEC31A, SEC61A1, SECISBP2L, SELENOS, SEMA3C, SEMA4B, SENP6, SERPINA2, SESTD1, SETD7, SH3D19, SH3RF2, SHANK2, SIDT1, SLC12A2, SLC16A4, SLC23A1,
SLC25A16, SLC25A21, SLC2A13, SLC38A9, SLC45A4, SLC6A4, SLC7A7, SMAD2, SMOC1, SMOX, SNAP25, SNRNP200, SNX1, SNX14, SNX4, SPAG1, SPAG9, SPRED2, SREBF2, SRGAP1, SRP54, SRSF4, SSH1, SSR1, ST3GAL2,
ST6GAL2, STK24, STX8, SUCLG2, SUPT6H, SYNE1, SYNE2, SYT1, TACC2, TAF15, TAF1D, TANC1, TANC2, TANGO6, TATDN3, TBC1D8, TBL1X, TBL1XR1, TENT2, TFPI, TGFBI, THEM4, THSD4, THSD7A, TLK2,
TM4SF1, TM4SF20, TM4SF4, TM9SF3, TMEM245, TMEM51, TMEM63A, TMEM9B, TNFRSF10B, TOM1L1, TOM1L2, TP53, TP63, TPCN1, TPD52, TRIM37, TRPM7, TSC22D1, TTC21B, TTC28, TUG1, TXNDC12, UBB, UBXN2A, UGP2,
UNK, USP8, VCAN, VDAC2, VEZT, VIM, VWA8, WDFY3, WDR33, WWC1, WWOX, XBP1, XRN2, YWHAQ, ZBTB35, ZBTB38, ZCCHC10, ZCCHC7, ZDHHC9, ZFHX3, ZFYVE9, ZNF638, ZNF652, ZSWIM6

Set: A549 CYC116 10NM 24H
